LJP006 HA1E 24H-AZD-5438-0.12
Homo sapiens, Enrichr library LINCS L1000 Chem Pert

Set type: genes differentially expressed after treatment with a drug or compound
Resource: https://clue.io/

Up-regulated or higher (44):
- ACP5 (acid phosphatase 5, tartrate resistant)
- CALML4 (calmodulin like 4)
- CCL2 (C-C motif chemokine ligand 2)
- CDK18 (cyclin dependent kinase 18)
- CDKN2A (cyclin dependent kinase inhibitor 2A)
- COL3A1 (collagen type III alpha 1 chain)
- CPB1 (carboxypeptidase B1)
- CRYAB (crystallin alpha B)
- CXCL14 (C-X-C motif chemokine ligand 14)
- CXCR4 (C-X-C motif chemokine receptor 4)
- CYBB (cytochrome b-245 beta chain)
- DDR1 (discoidin domain receptor tyrosine kinase 1)
- EDN1 (endothelin 1)
- EGF (epidermal growth factor)
- ENPP2 (ectonucleotide pyrophosphatase/phosphodiesterase 2)
- GGT1 (gamma-glutamyltransferase 1)
- GJA1 (gap junction protein alpha 1)
- GPX3 (glutathione peroxidase 3)
- GUCY1A1 (guanylate cyclase 1 soluble subunit alpha 1)
- HEBP1 (heme binding protein 1)
- HLA-DQA1 (major histocompatibility complex, class II, DQ alpha 1)
- HLA-DQB1 (major histocompatibility complex, class II, DQ beta 1)
- IGKC (immunoglobulin kappa constant)
- LAPTM5 (lysosomal protein transmembrane 5)
- LGALS3BP (galectin 3 binding protein)
- MXRA5 (matrix remodeling associated 5)
- MYOF (myoferlin)
- PODXL (podocalyxin like)
- PTGDS (prostaglandin D2 synthase)
- RBM47 (RNA binding motif protein 47)
- RGS5 (regulator of G protein signaling 5)
- S100A4 (S100 calcium binding protein A4)
- SAT1 (spermidine/spermine N1-acetyltransferase 1)
- SLC12A7 (solute carrier family 12 member 7)
- SLC39A8 (solute carrier family 39 member 8)
- SLC7A7 (solute carrier family 7 member 7)
- TM4SF1 (transmembrane 4 L six family member 1)
- TMEM176B (transmembrane protein 176B)
- TNNC1 (troponin C1, slow skeletal and cardiac type)
- TRIM2 (tripartite motif containing 2)
- UFM1 (ubiquitin fold modifier 1)
- VCAN (versican)
- VDR (vitamin D receptor)
- WFDC2 (WAP four-disulfide core domain 2)

Down-regulated or lower (25):
- KLK11 (kallikrein related peptidase 11)
- CD44 (CD44 molecule (IN blood group))
- VEGFC (vascular endothelial growth factor C)
- PLAU (plasminogen activator, urokinase)
- FABP5 (fatty acid binding protein 5)
- ELL2 (elongation factor for RNA polymerase II 2)
- TCF4 (transcription factor 4)
- CD55 (CD55 molecule (Cromer blood group))
- FST (follistatin)
- EAPP (E2F associated phosphoprotein)
- PEG3 (paternally expressed 3)
- GNAS (GNAS complex locus)
- ADRB2 (adrenoceptor beta 2)
- EGR1 (early growth response 1)
- CRISP3 (cysteine rich secretory protein 3)
- FOXO4 (forkhead box O4)
- MOK (MOK protein kinase)
- TENT5A (terminal nucleotidyltransferase 5A)
- CRYBG1 (crystallin beta-gamma domain containing 1)
- FOXD1 (forkhead box D1)
- MYBL1 (MYB proto-oncogene like 1)
- ECM1 (extracellular matrix protein 1)
- TFPI (tissue factor pathway inhibitor)
- CDKN1A (cyclin dependent kinase inhibitor 1A)
- ITGA6 (integrin subunit alpha 6)
